mefexamide-2284
Homo sapiens, Harmonizome dataset CMAP Signatures of Differentially Expressed Genes for Small Molecules

Set type: small molecule perturbation
Association: gene-small molecule associations by differential expression of gene following small molecule perturbation
Measurement: gene expression by microarray

Increased expression (99):
CAPN10, PDE4DIP, OGDHL, TBL2, GOLGA8A, HOXA9, NCF4, DNAAF11, BMP10, CD70, LTBP4, ARHGAP26, HCG4, CELF2, CDC42EP1, GPM6A, MNMIP1, MIER2, PORCN, HOXB2, NXPE3, CNTFR, SFTPB, ACTL8, GABRB2,
NEU3, SZT2, RMND5A, POU1F1, SEMA6B, GJA8, RCN1, TRIM29, NEDD4L, PDIA2, ICAM4, PRODH2, RNF122, DRD2, ADGRL3, ZFP64, PDLIM4, CLIC5, RGS10, DNAJC4, PCDHA9, CRYBG2, MARK4, AAGAB, SEMA6D,
TP53I11, ZSCAN18, CD53, DPF1, CTSF, IBSP, TPMT, INA, CDH2, BIN1, PCDH9, OR2S2, PRX, WHRN, MAN1A2, CCR2, GRIK1, GLRX3, C1QL1, CHD5, TIMP3, APBA1, GREB1L, PDE6B, PAX2,
KLHL35, C1orf54, GYG2, CFLAR, VIPR1, WIPF1, IRF5, MC2R, CDADC1, DST, ACKR5, CD300A, AKAP1, GPR162, PALM, PRKACA, PCDH1, NPR3, NKX2-8, WSCD1, MYL4, PPFIBP2, N4BP2L2-IT2, CD47

Decreased expression (97):
- ABCA7 (ATP binding cassette subfamily A member 7)
- AFF4 (ALF transcription elongation factor 4)
- ANKFY1 (ankyrin repeat and FYVE domain containing 1)
- AP1S1 (adaptor related protein complex 1 subunit sigma 1)
- APOLD1 (apolipoprotein L domain containing 1)
- ARHGAP4 (Rho GTPase activating protein 4)
- B3GNT2 (UDP-GlcNAc:betaGal beta-1,3-N-acetylglucosaminyltransferase 2)
- BAHD1 (bromo adjacent homology domain containing 1)
- BCOR (BCL6 corepressor)
- CACNA1H (calcium voltage-gated channel subunit alpha1 H)
- CALML5 (calmodulin like 5)
- CD80 (CD80 molecule)
- CD82 (CD82 molecule)
- CEP97 (centrosomal protein 97)
- CHRNA9 (cholinergic receptor nicotinic alpha 9 subunit)
- CNR2 (cannabinoid receptor 2)
- CNTN1 (contactin 1)
- COPZ2 (coat protein complex I subunit zeta 2)
- CORO7 (coronin 7)
- CST6 (cystatin E/M)
- CYP1A1 (cytochrome P450 family 1 subfamily A member 1)
- DBF4B (DBF4B-CDC7 kinase regulatory subunit)
- DDX51 (DEAD-box helicase 51)
- DGAT1 (diacylglycerol O-acyltransferase 1)
- DIXDC1 (DIX domain containing 1)
- DNAH17 (dynein axonemal heavy chain 17)
- DUSP9 (dual specificity phosphatase 9)
- DVL1 (dishevelled segment polarity protein 1)
- ETV6 (ETS variant transcription factor 6)
- FAM120C (family with sequence similarity 120 member C)
- FBXL7 (F-box and leucine rich repeat protein 7)
- FBXW12 (F-box and WD repeat domain containing 12)
- FMOD (fibromodulin)
- GALNT12 (polypeptide N-acetylgalactosaminyltransferase 12)
- GBP2 (guanylate binding protein 2)
- GCNT1 (glucosaminyl (N-acetyl) transferase 1)
- GNA13 (G protein subunit alpha 13)
- GNA14 (G protein subunit alpha 14)
- GNG7 (G protein subunit gamma 7)
- GPR87 (G protein-coupled receptor 87)
- GRTP1 (growth hormone regulated TBC protein 1)
- H4C4 (H4 clustered histone 4)
- HERC6 (HECT and RLD domain containing E3 ubiquitin protein ligase family member 6)
- HOXC10 (homeobox C10)
- INHA (inhibin subunit alpha)
- INKA2 (inka box actin regulator 2)
- INO80D (INO80 complex subunit D)
- KCNMB3 (potassium calcium-activated channel subfamily M regulatory beta subunit 3)
- KIF13B (kinesin family member 13B)
- KRI1 (KRI1 homolog)
- LAMP3 (lysosome associated membrane protein 3)
- LHFPL2 (LHFPL tetraspan subfamily member 2)
- LYPLA2P1 (LYPLA2 pseudogene 1)
- MALL (mal, T cell differentiation protein like)
- MAP3K2 (mitogen-activated protein kinase kinase kinase 2)
- MFAP2 (microfibril associated protein 2)
- MXD3 (MAX dimerization protein 3)
- N4BP3 (NEDD4 binding protein 3)
- NEUROD4 (neuronal differentiation 4)
- NME5 (NME/NM23 family member 5)
- NPIPB3 (nuclear pore complex interacting protein family member B3)
- OSMR (oncostatin M receptor)
- PAFAH1B2 (platelet activating factor acetylhydrolase 1b catalytic subunit 2)
- PAIP2B (poly(A) binding protein interacting protein 2B)
- PLCD1 (phospholipase C delta 1)
- PLEKHB1 (pleckstrin homology domain containing B1)
- POLL (DNA polymerase lambda)
- PRF1 (perforin 1)
- PTGES2 (prostaglandin E synthase 2)
- RCBTB2 (RCC1 and BTB domain containing protein 2)
- RPGRIP1L (RPGRIP1 like)
- S100A9 (S100 calcium binding protein A9)
- SAYSD1 (SAYSVFN motif domain containing 1)
- SCRN3 (secernin 3)
- SENP7 (SUMO specific peptidase 7)
- SETD1A (SET domain containing 1A, histone lysine methyltransferase)
- SHARPIN (SHANK associated RH domain interactor)
- SLC16A6 (solute carrier family 16 member 6)
- SLC34A2 (solute carrier family 34 member 2)
- SLN (sarcolipin)
- SLPI (secretory leukocyte peptidase inhibitor)
- SMPDL3B (sphingomyelin phosphodiesterase acid like 3B)
- SNORA21 (small nucleolar RNA, H/ACA box 21)
- STAB2 (stabilin 2)
- STK16 (serine/threonine kinase 16)
- TBC1D17 (TBC1 domain family member 17)
- THRAP3 (thyroid hormone receptor associated protein 3)
- TLN1 (talin 1)
- TSC22D4 (TSC22 domain family member 4)
- VLDLR (very low density lipoprotein receptor)
- VWA5A (von Willebrand factor A domain containing 5A)
- WDR62 (WD repeat domain 62)
- YY2 (YY2 transcription factor)
- ZBTB44 (zinc finger and BTB domain containing 44)
- ZFP37 (ZFP37 zinc finger protein)
- ZNF365 (zinc finger protein 365)
- ZNF76 (zinc finger protein 76)
